CPC014 PC3 6H-s1122-10.0
Homo sapiens, Enrichr library LINCS L1000 Chem Pert

Set type: genes differentially expressed after treatment with a drug or compound
Resource: https://clue.io/

Up-regulated or higher (169):
AAGAB, ABCB6, ACAA2, ADAMTS7, ADCK2, AHCYL2, AKAP13, ALDH7A1, ALG12, ALPK1, ANXA2P2, APOE, ARHGAP19, ARHGAP22, ASCL1, ATF1, ATF2, ATP2B1, ATP2B3, ATP6V0A1, BABAM2, BCAP29, BRD3OS, CA4, CADM4,
CALHM2, CALU, CAPG, CAPN10, CASKIN2, CCND1, CD47, CDC14A, CEP76, CLCNKB, CLEC11A, CLIP1, COL4A3, COPS7B, COPZ1, CPA2, CROCCP3, DCAF11, DDX31, DECR2, DHX38, DIMT1, DKK3, DLEC1, DNAH6,
DNAJC6, DOCK9, DTNA, DTX2, EDA, EHMT1, EIF1AX, EIF3K, ENDOU, FAM149B1, FBXL12, FERMT2, FEZ2, FTSJ1, FUT9, GALR2, GAPDH, GFAP, GFRA3, GINS3, GRM8, GUF1, GYS1, H2BC8, H4C6,
HAVCR1, HDAC6, HIC2, HLA-DRA, HNRNPH3, HTR5A, IDH3A, IGF1R, IGFALS, IGHM, IL17RC, IL22RA1, IL27RA, INF2, ING1, INO80B, IPO7, IQCC, IQGAP1, ITGA4, ITGBL1, ITM2B, ITPR1, KAT2B, KAZN,
KCNK5, KCNQ2, KIF18B, KLHL27, KRT84, LAMA2, LDOC1, LEPR, LIMCH1, LIN7A, LOX, LRPAP1, MACO1, MAP3K7, MAPRE3, MARCHF1, MECP2, MTMR1, MVP, NAV2, NEU2, NFIB, NOTCH1, NOX4, NPAT,
NPRL3, NR3C1, NR4A2, NRF1, NRG1, NUDT21, OGFRL1, OSBPL7, P2RY14, P2RY2, PDE4DIP, PEA15, PLXNB2, PPP2R5B, PPP2R5C, PRAMEF11, PRDM2, PRDM4, PRPH, PSG1, PTGDR, PTMA, PTPRC, PVR, QKI,
REEP5, RENBP, RTN3, SKIC2, SOS2, SPAG7, TAPBPL, TAX1BP1, TCF3, TCP11L1, TGM2, TMEM97, TMPRSS3, UBE2C, VPS26C, WASHC3, XRCC4, ZKSCAN4, ZNF148

Down-regulated or lower (97):
- AHNAK (AHNAK nucleoprotein)
- CLEC16A (C-type lectin domain containing 16A)
- PAPPA2 (pappalysin 2)
- APOC4 (apolipoprotein C4)
- EED (embryonic ectoderm development)
- KLHL21 (kelch like family member 21)
- ZNF586 (zinc finger protein 586)
- PLS3 (plastin 3)
- EIF3M (eukaryotic translation initiation factor 3 subunit M)
- CCNA1 (cyclin A1)
- ANKRD10 (ankyrin repeat domain 10)
- ANKRD55 (ankyrin repeat domain 55)
- TNFRSF4 (TNF receptor superfamily member 4)
- ASXL1 (ASXL transcriptional regulator 1)
- BBS4 (Bardet-Biedl syndrome 4)
- CNTNAP1 (contactin associated protein 1)
- NIPSNAP2 (nipsnap homolog 2)
- EGFL6 (EGF like domain multiple 6)
- PLOD2 (procollagen-lysine,2-oxoglutarate 5-dioxygenase 2)
- HOXA11 (homeobox A11)
- FOXN2 (forkhead box N2)
- HADHB (hydroxyacyl-CoA dehydrogenase trifunctional multienzyme complex subunit beta)
- DMAC2L (distal membrane arm assembly component 2 like)
- RFX5 (regulatory factor X5)
- CALCB (calcitonin related polypeptide beta)
- HERC6 (HECT and RLD domain containing E3 ubiquitin protein ligase family member 6)
- SLC22A5 (solute carrier family 22 member 5)
- CDKL5 (cyclin dependent kinase like 5)
- BRCA2 (BRCA2 DNA repair associated)
- EIF4E2 (eukaryotic translation initiation factor 4E family member 2)
- CROCC (ciliary rootlet coiled-coil, rootletin)
- ASGR2 (asialoglycoprotein receptor 2)
- DERA (deoxyribose-phosphate aldolase)
- CHI3L1 (chitinase 3 like 1)
- TMEM267 (transmembrane protein 267)
- FKBP4 (FKBP prolyl isomerase 4)
- DEPDC5 (DEP domain containing 5, GATOR1 subcomplex subunit)
- EGFR (epidermal growth factor receptor)
- CEP135 (centrosomal protein 135)
- GDI2 (GDP dissociation inhibitor 2)
- RHOV (ras homolog family member V)
- PRL (prolactin)
- SH3BP5 (SH3 domain binding protein 5)
- FOXO1 (forkhead box O1)
- EBAG9 (estrogen receptor binding site associated antigen 9)
- BGN (biglycan)
- GAS2 (growth arrest specific 2)
- HROB (homologous recombination factor with OB-fold)
- CD8A (CD8 subunit alpha)
- FOXA2 (forkhead box A2)
- SZRD1 (SUZ RNA binding domain containing 1)
- NUSAP1 (nucleolar and spindle associated protein 1)
- SGCB (sarcoglycan beta)
- CHKA (choline kinase alpha)
- DAXX (death domain associated protein)
- SLC35A1 (solute carrier family 35 member A1)
- OXCT1 (3-oxoacid CoA-transferase 1)
- PSME2 (proteasome activator subunit 2)
- ELK4 (ETS transcription factor ELK4)
- GMIP (GEM interacting protein)
- FOXG1 (forkhead box G1)
- STAT3 (signal transducer and activator of transcription 3)
- IFNA2 (interferon alpha 2)
- DPYSL3 (dihydropyrimidinase like 3)
- FAM13A (family with sequence similarity 13 member A)
- DSG2 (desmoglein 2)
- JMJD6 (jumonji domain containing 6, arginine demethylase and lysine hydroxylase)
- CYLD (CYLD lysine 63 deubiquitinase)
- ADCY2 (adenylate cyclase 2)
- MYO1F (myosin IF)
- FGFR2 (fibroblast growth factor receptor 2)
- ANGPTL2 (angiopoietin like 2)
- B3GALT1 (beta-1,3-galactosyltransferase 1)
- STAT5B (signal transducer and activator of transcription 5B)
- P4HTM (prolyl 4-hydroxylase, transmembrane)
- COL6A1 (collagen type VI alpha 1 chain)
- CNPPD1 (cyclin Pas1/PHO80 domain containing 1)
- GNG11 (G protein subunit gamma 11)
- MELK (maternal embryonic leucine zipper kinase)
- PLP1 (proteolipid protein 1)
- IGHM (immunoglobulin heavy constant mu)
- AK2 (adenylate kinase 2)
- SQOR (sulfide quinone oxidoreductase)
- EPS8L1 (EPS8 signaling adaptor L1)
- BATF (basic leucine zipper ATF-like transcription factor)
- FERMT2 (FERM domain containing kindlin 2)
- PPP1R17 (protein phosphatase 1 regulatory subunit 17)
- DNASE1L1 (deoxyribonuclease 1 like 1)
- EDNRB (endothelin receptor type B)
- ZC2HC1C (zinc finger C2HC-type containing 1C)
- HOXA10 (homeobox A10)
- CPSF6 (cleavage and polyadenylation specific factor 6)
- CD84 (CD84 molecule)
- CDON (cell adhesion associated, oncogene regulated)
- FHL2 (four and a half LIM domains 2)
- CD86 (CD86 molecule)
- HSPH1 (heat shock protein family H (Hsp110) member 1)
